CPC006 MCF7 24H-BRD-K73261812-10.0
Homo sapiens, Enrichr library LINCS L1000 Chem Pert

Set type: genes differentially expressed after treatment with a drug or compound
Resource: https://clue.io/

Up-regulated or higher (43):
- NR3C1 (nuclear receptor subfamily 3 group C member 1)
- CEP76 (centrosomal protein 76)
- CFAP68 (cilia and flagella associated protein 68)
- ABI2 (abl interactor 2)
- ERLIN1 (ER lipid raft associated 1)
- THAP11 (THAP domain containing 11)
- ALG8 (ALG8 alpha-1,3-glucosyltransferase)
- CMAS (cytidine monophosphate N-acetylneuraminic acid synthetase)
- CDHR1 (cadherin related family member 1)
- CYP2W1 (cytochrome P450 family 2 subfamily W member 1)
- ASRGL1 (asparaginase and isoaspartyl peptidase 1)
- DRD2 (dopamine receptor D2)
- FBXO11 (F-box protein 11)
- SNCA (synuclein alpha)
- TRPM3 (transient receptor potential cation channel subfamily M member 3)
- EZR (ezrin)
- CLEC16A (C-type lectin domain containing 16A)
- TRIM13 (tripartite motif containing 13)
- DYNC2LI1 (dynein cytoplasmic 2 light intermediate chain 1)
- SLC27A3 (solute carrier family 27 member 3)
- ADH5 (alcohol dehydrogenase 5 (class III), chi polypeptide)
- STXBP2 (syntaxin binding protein 2)
- MAIP1 (matrix AAA peptidase interacting protein 1)
- RRP8 (ribosomal RNA processing 8)
- DAPK1 (death associated protein kinase 1)
- CDH3 (cadherin 3)
- PWP1 (PWP1 homolog, endonuclein)
- GRID2 (glutamate ionotropic receptor delta type subunit 2)
- AOX1 (aldehyde oxidase 1)
- RFX1 (regulatory factor X1)
- ADCY9 (adenylate cyclase 9)
- ODAD2 (outer dynein arm docking complex subunit 2)
- NQO2 (N-ribosyldihydronicotinamide:quinone dehydrogenase 2)
- CBLL1 (Cbl proto-oncogene like 1)
- MAB21L1 (mab-21 like 1)
- CDC14B (cell division cycle 14B)
- LDLRAP1 (low density lipoprotein receptor adaptor protein 1)
- ENPP1 (ectonucleotide pyrophosphatase/phosphodiesterase 1)
- NR3C2 (nuclear receptor subfamily 3 group C member 2)
- DCAF10 (DDB1 and CUL4 associated factor 10)
- STK10 (serine/threonine kinase 10)
- ALMS1 (ALMS1 centrosome and basal body associated protein)
- C2CD5 (C2 calcium dependent domain containing 5)

Down-regulated or lower (19):
CA12, BAZ2A, BCR, NRF1, CHD7, DHRS2, BABAM2, DAXX, BATF, IFNA2, CCNF, EXT2, CARMIL1, ARFIP2, DLEC1, ARHGAP28, NFX1, CLPX, YJU2
